Palmatine (chloride)_HOP62
Homo sapiens, Harmonizome dataset Tahoe Therapeutics Tahoe 100M Perturbation Atlas

Palmatine (chloride) perturbation in HOP62 cell line (Tahoe Therapeutics)

Set type: drug perturbation
Association: gene-drug perturbation associations by differential expression of gene following drug perturbation
Measurement: gene expression by RNA-seq

Increased expression (100):
- PLOD2 (procollagen-lysine,2-oxoglutarate 5-dioxygenase 2)
- SEPTIN9 (septin 9)
- DCBLD2 (discoidin, CUB and LCCL domain containing 2)
- ANXA2 (annexin A2)
- FN1 (fibronectin 1)
- MYH9 (myosin heavy chain 9)
- HSP90AB1 (heat shock protein 90 alpha family class B member 1)
- ITGB1 (integrin subunit beta 1)
- PLEC (plectin)
- COL6A3 (collagen type VI alpha 3 chain)
- HSP90AA1 (heat shock protein 90 alpha family class A member 1)
- DST (dystonin)
- HNRNPA2B1 (heterogeneous nuclear ribonucleoprotein A2/B1)
- KPNA4 (karyopherin subunit alpha 4)
- LDHA (lactate dehydrogenase A)
- HSPA8 (heat shock protein family A (Hsp70) member 8)
- ENO1 (enolase 1)
- VCL (vinculin)
- BICD1 (BICD cargo adaptor 1)
- PRKDC (protein kinase, DNA-activated, catalytic subunit)
- CD44 (CD44 molecule (IN blood group))
- CANX (calnexin)
- ZBTB38 (zinc finger and BTB domain containing 38)
- CRIM1 (cysteine rich transmembrane BMP regulator 1)
- FLNA (filamin A)
- SPTBN1 (spectrin beta, non-erythrocytic 1)
- TPM3 (tropomyosin 3)
- DNMBP (dynamin binding protein)
- ITGA2 (integrin subunit alpha 2)
- VMP1 (vacuole membrane protein 1)
- GFPT2 (glutamine--fructose-6-phosphate transaminase 2)
- RRM2 (ribonucleotide reductase regulatory subunit M2)
- MSN (moesin)
- SMAD3 (SMAD family member 3)
- EEF1A1 (eukaryotic translation elongation factor 1 alpha 1)
- BZW1 (basic leucine zipper and W2 domains 1)
- DYNC1H1 (dynein cytoplasmic 1 heavy chain 1)
- NFE2L1 (NFE2 like bZIP transcription factor 1)
- SPRED2 (sprouty related EVH1 domain containing 2)
- UACA (uveal autoantigen with coiled-coil domains and ankyrin repeats)
- GLIS3 (GLIS family zinc finger 3)
- GBE1 (1,4-alpha-glucan branching enzyme 1)
- MPRIP (myosin phosphatase Rho interacting protein)
- WWOX (WW domain containing oxidoreductase)
- TNIP1 (TNFAIP3 interacting protein 1)
- APLP2 (amyloid beta precursor like protein 2)
- F2RL1 (F2R like trypsin receptor 1)
- CLTC (clathrin heavy chain)
- WWTR1 (WW domain containing transcription regulator 1)
- JAG1 (jagged canonical Notch ligand 1)
- ABL2 (ABL proto-oncogene 2, non-receptor tyrosine kinase)
- FAT1 (FAT atypical cadherin 1)
- PRKAR1A (protein kinase cAMP-dependent type I regulatory subunit alpha)
- SIPA1L1 (signal induced proliferation associated 1 like 1)
- DNAJC5 (DnaJ heat shock protein family (Hsp40) member C5)
- CTNNA1 (catenin alpha 1)
- HNRNPU (heterogeneous nuclear ribonucleoprotein U)
- TXNRD1 (thioredoxin reductase 1)
- HNRNPA1 (heterogeneous nuclear ribonucleoprotein A1)
- SMC1A (structural maintenance of chromosomes 1A)
- TGM2 (transglutaminase 2)
- YWHAZ (tyrosine 3-monooxygenase/tryptophan 5-monooxygenase activation protein zeta)
- MLPH (melanophilin)
- ITGA3 (integrin subunit alpha 3)
- LRBA (LPS responsive beige-like anchor protein)
- RBBP7 (RB binding protein 7, chromatin remodeling factor)
- TMED2 (transmembrane p24 trafficking protein 2)
- RHBDF2 (rhomboid 5 homolog 2)
- ATP2B1 (ATPase plasma membrane Ca2+ transporting 1)
- ICAM1 (intercellular adhesion molecule 1)
- VEGFC (vascular endothelial growth factor C)
- SMYD3 (SET and MYND domain containing 3)
- ANKRD36 (ankyrin repeat domain 36)
- RAD51B (RAD51 paralog B)
- YBX1 (Y-box binding protein 1)
- NFKBIA (NFKB inhibitor alpha)
- SPTAN1 (spectrin alpha, non-erythrocytic 1)
- PPFIBP1 (PPFIB scaffold protein 1)
- ENPP1 (ectonucleotide pyrophosphatase/phosphodiesterase 1)
- HUWE1 (HECT, UBA and WWE domain containing E3 ubiquitin protein ligase 1)
- RND3 (Rho family GTPase 3)
- SNRNP200 (small nuclear ribonucleoprotein U5 subunit 200)
- PSMD2 (proteasome 26S subunit ubiquitin receptor, non-ATPase 2)
- ECE1 (endothelin converting enzyme 1)
- RPS2 (ribosomal protein S2)
- SVIL (supervillin)
- ASAP2 (ArfGAP with SH3 domain, ankyrin repeat and PH domain 2)
- WNK1 (WNK lysine deficient protein kinase 1)
- LAMC1 (laminin subunit gamma 1)
- ANXA5 (annexin A5)
- DDX60 (DExD/H-box helicase 60)
- PALLD (palladin, cytoskeletal associated protein)
- APP (amyloid beta precursor protein)
- PDLIM5 (PDZ and LIM domain 5)
- CAPRIN2 (caprin family member 2)
- SYNE2 (spectrin repeat containing nuclear envelope protein 2)
- CALU (calumenin)
- SLIT2 (slit guidance ligand 2)
- ZC3HAV1 (zinc finger CCCH-type containing, antiviral 1)
- HIVEP2 (HIVEP zinc finger 2)

Decreased expression (100):
VIM, TMSB10, IGF2, GAPDH, NDRG1, MT2A, PTMA, COL6A2, SERPINE1, CDH13, TPT1, ASPH, INHBA, ACTG1, HMGA2, SIPA1L3, COL6A1, RPS6, RPL35A, KCNMA1, COL1A1, CDCP1, ANKRD12, PABPC1, S100A10,
RPL32, APBB2, SPARC, RPS19, GNAS, CCND1, LAMB3, EGR1, EIF1, RPS24, LOX, STC1, IGFBP4, RPS8, RPL34, HSP90B1, CLMP, RPLP2, P4HB, RPL28, ERRFI1, ERO1A, MT1X, MYL12A, MAML3,
CALM1, RPS13, PLAUR, ENO2, RPL9, TGFBI, TM4SF1, RPS21, ANKRD11, ELL2, FRMD4A, MRC2, BTG1, RPL36A, JARID2, RPL8, RPL37A, FTL, RRBP1, BCAT1, RPS23, PRSS23, ASTN2, RPLP1, ZMYND8,
HSPA5, S100A9, RPS27A, RPL11, RPS14, MYO10, UBE2E2, WSB1, RPL31, SLC25A37, RPL19, RPL37, HMGA1, DLG1, RPL23, RPS3, ANTXR2, GNB1, RPL12, UGCG, RPS17, PRRC2C, PAG1, RPL36, RPS16
